Down syndrome DOID-14250 human GSE16677 sample 1064
Homo sapiens, Enrichr library Disease Perturbations from GEO

Study: GSE16677
Set type: genes differentially expressed in disease samples or models against controls
Resource: http://www.ncbi.nlm.nih.gov/geo/

Up-regulated or higher (381):
RPL31, RPL13AP6, FTH1, MEST, HSPA8, MT-ATP6, PNMT, GCSAML, APLP2, RPSA, LCP1, MS4A3, RPLP1, ARHGDIB, AKR1B1, RPL30, ZFP36, CAPNS1, EIF3E, SOSTDC1, ADSL, RPL13A, NPM1, BSG, RPS2,
ARHGAP15, PFKL, RPL3, NUCB2, EMP3, FTL, BLVRB, HNRNPC, ARPC1B, H3-3B, TXN, SERBP1, SERINC3, COX6B1, CLEC11A, SNRPD2, GATD3, RPS11, AHCY, MT-ND3, EIF3CL, CPA3, TIPARP, PSMA4, RPS3A,
ANP32B, PRXL2A, BZW2, TRIM28, CREG1, RPL37A, ODC1, RPL34, VASP, EIF4A1, ARPC3, ANXA5, B2M, SGK1, TUBB, NHP2, TAGLN2, VAMP8, EBNA1BP2, ALDH1A1, TUBA1B, GMFG, RPL23A, SLIRP, RPL27A,
PLAC8, MORF4, NIPSNAP3A, GBGT1, PSMG1, TPI1, MEIS2, RPS6, CA2, MPP1, MT-CO1, EEF1A1P9, PCBP1, NMI, PSAP, MINPP1, S100A4, TRMT112, FCER1A, EGR1, SOD1, RPL41, EGR3, HBB, RYR3,
TYMS, TOMM6, TUBA1A, CNRIP1, ENO1, EEF1A1, XK, NFE2, DAD1, TXNDC5, RPL22L1, CCT8, KCNH2, FXYD5, DDX21, KLF1, PRR11, MALAT1, NOP58, PTMAP5, LYL1, RAC2, GDI2, ROBO1, BEX1,
RPN2, MFSD1, LOC100996255, TIMP1, RPL11, RPL23, HSPA5, ECH1, RPS27L, NCF4, RPS12, RPS5, PTMA, LDHA, ESYT1, SDCBP, GATA1, BTF3, HCLS1, MCM2, NME1, PPT1, STXBP5, HMGN1, HNRNPA1L2,
PDCD4, KARS1, FABP5, TMBIM6, LXN, RPS26, NUCLEOLIN, CA1, PLAGL1, CDK4, KRT10, CCT7, TTC19, ITGA4, LOC100505937, CTSW, STRADB, SNX5, ERH, RTN3, RPS20, HPGDS, PDIA6, RPLP2, ATP5PO,
UFC1, RACK1, YWHAE, PLEKHG4, RPLP0, RPS21, BANF1, LOC100507328, MYL12A, TUBA1C, PLIN2, LOC100287628, HPGD, MRPS6, EEF2, S100A6, RPL32, CTNNBL1, ICAM4, NDFIP1, PGAM1, CHCHD3, SLITRK6, RNH1, ATP5PD,
RPS3, RNASEK, RPS8, RPL36, LY6E, ATP5MK, MT-CO2, DCAF6, CLC, SAT1, SERPINI1, LYZ, CCT3, NR4A2, PSMB3, UQCRQ, HINT1, RBM4, GPX4, MDH2, NICOL1, ANK1, DUSP1, ATP5PF, ISG15,
EIF5A, SRI, AP2M1, OAZ1, MIF, PPIA, MIR1244-3, DDX17, TMEM14C, DDX39B, NDUFB11, PHB2, RPS14P3, TBCA, VKORC1, SH3BGRL, EBPL, STOML2, FOS, KLF6, RPL17, PABPC1, DUSP23, NUCKS1, LAMTOR1,
PPP2R1A, C1QBP, LDHB, FOSB, CCT4, NAA38, ANXA1, FTH1P5, P4HB, GTF2H3, FAM174C, ANKRD28, TFR2, RPLP0P6, PMAIP1, CAT, JUN, MRFAP1, ATIC, PSMA7, DUT, LAMA5, CYTL1, SNRPG, RPS18,
CANX, ANP32A, MRPL3, TALDO1, GYPC, GPX1, EEF1G, LYAR, CDK6, TKT, MTHFD1, TMSB10, FAM117A, P2RX5, SERP1, PFN1, BACE2, SRGN, DYNLL1, HDC, YBX1, ACTB, TSPO, TP53, RGS2,
CSF2RB, NME4, OSTC, RAB8A, IFI6, TUBB3, SNRPD3, NDUFA8, NFKBIA, FBL, UQCRC1, EEF1B2, DYNLT1, MCM3, UROD, IRS2, RPL12, APOC1, PIP4K2A, STMN1, FLNA, SUMO3, CFL1, EXOSC8, YWHAB,
CIAO2B, DLC1, CALR, TRIB2, HSP90AB1, PIM2, CPPED1, MT-ND4, LYPLA1, KIT, TMEM109, MT-CO3, RAN, PRR13, RPL9, ATP5F1B, H2BC12, RELN, ATP5F1C, COX5B, GSTP1, ASAH1, SNRPF, GANAB, GLO1,
NDUFA13, OST4, PRKACB, RHAG, HMGB1, ELF1, CCT2, NFKBIZ, PRG2, VDAC3, SND1, RPS4X, TMEM258, MRPS21, LOC100506844, CLIC1, RPL13, HK1, YWHAZ, MYADM, MAGED1, TUBB4B, UBB, PARK7, PPIB,
STING1, SMIM19, PRPF19, GPI, PSMA1, ILF2

Down-regulated or lower (219):
GLIS2, CTCF, CD81, NXF1, E2F4, CRISP3, BTBD1, GTF3C6, BRD2, COL11A1, LAPTM4B, GHRH, LOC158960, SLC38A2, HSPA1A, ATP1A1, COX4I1, SFPQ, CDK2AP1, RPP25L, TCTN2, HLA-F, CXXC5, NBPF11, COMMD3,
HOXA9, FASN, RECK, BRPF1, NRIP1, RBM3, PPP1R16B, NBPF15, RARA, KRAS, CCNB1IP1, SLC35D4, RCC2, CHCHD2, CD34, LOC339166, PNO1, TMSB4X, IGF2BP2, RPP40, RPS13, SETD1B, ATP5MG, SNHG8, RICTOR,
DNASE2, TMA7, DAZAP2, MPV17L, MEFV, PMS2P6, NOTCH2NLA, SLC25A6, ATF4, ABCC1, HOXA11-AS, RPL6, OR7E104P, NACA4P, SPINK2, SLC35B1, PRICKLE2-AS3, CHSY1, RPL27, PRSS2, ZNF445, LINC01002, HNRNPH1, WAC, F2R,
SACM1L, RAP1B, GNG11, HLA-G, RAB8B, RPL21, CIRBP, RPS16, CDC5L, CDYL2, BIRC2, SF3B1, DYNLRB1, FKSG49, ANKRD29, GOLGA8B, PRKAR2B, LIN7C, LINC00520, HLA-C, TDRD9, EIF1, ANXA3, POC5, PLEK,
TBK1, TERF2IP, H1-9P, MOB1B, PLEKHB2, MSN, LINC01000, RPL35A, MYH9, PTTG1IP, UBE2E3, HOXA5, SEPTIN7, ACE2, ZNF236, HSPB1, EIF4G2, PAN3, RNPS1, LATS2, LOC728825, RGPD8, PIM3, AHR, GADD45A,
NACA, TRIM4, PSMB2, UNC5B, GTPBP3, KLF10, ANKRD39, ITM2A, LUZP6, STAU1, LOC100288224, PSMG2, EIF3H, HHEX, ACTG1, EIF3L, H3P6, UBC, BMI1, PDLIM1, RNF182, IMPDH2, TENT4A, SLC25A3, GOLGA8A,
STOM, MT2A, PHACTR4, CYP2B7P, PFKFB3, POLR2B, RPL15, HLA-A, STAM, SNHG6, CASP2, DHX15, SATB1, DNAJC1, LOC91548, DLK1, VCL, HMGCL, TRIM8, LYN, DDX5, LMO2, RPL24, OPHN1, RPS27,
LOC283683, SNHG1, NBPF14, HLA-E, FSCN1, DTD1, KLRB1, CD164, SRP14, CWC15, TMEM123, COXFA4, NBPF10, CCND2, TOR4A, DNAH3, SCD5, BHLHE40, HLA-B, PTPRS, SMIM24, GOLGA8H, PBX1, ZNF835, MT-ND2,
RNF11, COLCA1, MACROH2A1, PHIP, PPFIBP1, IER2, CD55, MTCH1, ARPC2, CMTM6, ABLIM1, RFLNB, SERPINE2, GATA2, SCHIP1, SCAF8, MPC2, NET1, PSTPIP2
